Gene list: CPC012 MCF7 24H-BRD-K62169556-10.0
Species: Homo sapiens
Database: Enrichr library LINCS L1000 Chem Pert
Set type: genes differentially expressed after treatment with a drug or compound
Resource: https://clue.io/

Up-regulated or higher (55):
ACTL7A, ADH5, AKAP13, ANK1, ANK2, APBA1, APOBEC3A, APOE, ASRGL1, ATP6V1C1, ATRAID, BRD3OS, CBLL1, CDC14A, COL4A3, CRB1, CTSB, CYP2W1, CYP3A43, DNAJC6, FOXC2, GABBR2, GRID2, HDC, HFE,
HNRNPA3, HSD17B11, IDUA, INVS, IRS4, KIAA0894, KIF15, MAIP1, MARS1, NPM1, PNP, PPFIBP1, PPP1R17, PPP2R5D, PPP4C, PTGDR, PTK2B, RNF34, SNCA, STK10, TAF1D, TBC1D1, TRIM13, URI1, USP14,
XPNPEP2, ZNF783, ZNHIT2, ZWILCH, ZWINT

Down-regulated or lower (52):
- CHRNA3 (cholinergic receptor nicotinic alpha 3 subunit)
- RAP2A (RAP2A, member of RAS oncogene family)
- GPATCH3 (G-patch domain containing 3)
- TFDP1 (transcription factor Dp-1)
- CINP (cyclin dependent kinase 2 interacting protein)
- DDX27 (DEAD-box helicase 27)
- AP1S1 (adaptor related protein complex 1 subunit sigma 1)
- HNRNPL (heterogeneous nuclear ribonucleoprotein L)
- HNRNPF (heterogeneous nuclear ribonucleoprotein F)
- AMH (anti-Mullerian hormone)
- SESN1 (sestrin 1)
- SNHG20 (small nucleolar RNA host gene 20)
- ABHD2 (abhydrolase domain containing 2, acylglycerol lipase)
- ARL1 (ARF like GTPase 1)
- CNOT4 (CCR4-NOT transcription complex subunit 4)
- JMJD6 (jumonji domain containing 6, arginine demethylase and lysine hydroxylase)
- GUCY1A2 (guanylate cyclase 1 soluble subunit alpha 2)
- GNPAT (glyceronephosphate O-acyltransferase)
- LSR (lipolysis stimulated lipoprotein receptor)
- DBN1 (drebrin 1)
- SACK1E (scaffolding CK1 anchoring protein E)
- KIFBP (kinesin family binding protein)
- CENPS (centromere protein S)
- ATP6V1D (ATPase H+ transporting V1 subunit D)
- CILP (cartilage intermediate layer protein)
- TGFBR2 (transforming growth factor beta receptor 2)
- CYP2D6 (cytochrome P450 family 2 subfamily D member 6 (gene/pseudogene))
- CREBL2 (cAMP responsive element binding protein like 2)
- DAXX (death domain associated protein)
- CENPA (centromere protein A)
- ATP2B4 (ATPase plasma membrane Ca2+ transporting 4)
- DEGS1 (delta 4-desaturase, sphingolipid 1)
- PLEKHH3 (pleckstrin homology, MyTH4 and FERM domain containing H3)
- APOOL (apolipoprotein O like)
- CA12 (carbonic anhydrase 12)
- STAT5B (signal transducer and activator of transcription 5B)
- DR1 (down-regulator of transcription 1)
- NOP14-AS1 (NOP14 antisense RNA 1)
- PMVK (phosphomevalonate kinase)
- BCAT1 (branched chain amino acid transaminase 1)
- PTPRC (protein tyrosine phosphatase receptor type C)
- RNMT (RNA guanine-7 methyltransferase)
- DSG2 (desmoglein 2)
- CD164 (CD164 molecule)
- BTD (biotinidase)
- BATF (basic leucine zipper ATF-like transcription factor)
- ATOX1 (antioxidant 1 copper chaperone)
- TIMM17B (translocase of inner mitochondrial membrane 17B)
- ATP2A3 (ATPase sarcoplasmic/endoplasmic reticulum Ca2+ transporting 3)
- BMP15 (bone morphogenetic protein 15)
- ASB1 (ankyrin repeat and SOCS box containing 1)
- NFKBIA (NFKB inhibitor alpha)
